# Doxorubicin (hydrochloride)_AsPC-1

Organism: Homo sapiens
Source: Harmonizome dataset Tahoe Therapeutics Tahoe 100M Perturbation Atlas
Set type: drug perturbation
Association: gene-drug perturbation associations by differential expression of gene following drug perturbation
Measurement: gene expression by RNA-seq

Doxorubicin (hydrochloride) perturbation in AsPC-1 cell line (Tahoe Therapeutics)

Increased expression (100):
- LMTK2 (lemur tail kinase 2)
- EPS8 (EGFR pathway substrate 8, signaling adaptor)
- ADAM9 (ADAM metallopeptidase domain 9)
- SMAD3 (SMAD family member 3)
- NCOA3 (nuclear receptor coactivator 3)
- GLS2 (glutaminase 2)
- SLMAP (sarcolemma associated protein)
- FAM107B (family with sequence similarity 107 member B)
- OGA (O-GlcNAcase)
- SPTBN1 (spectrin beta, non-erythrocytic 1)
- PLEC (plectin)
- NEK7 (NIMA related kinase 7)
- ITGA6 (integrin subunit alpha 6)
- PABPC1 (poly(A) binding protein cytoplasmic 1)
- FGD4 (FYVE, RhoGEF and PH domain containing 4)
- CDH17 (cadherin 17)
- OSBPL3 (oxysterol binding protein like 3)
- TAX1BP1 (Tax1 binding protein 1)
- EEF2 (eukaryotic translation elongation factor 2)
- TOP1 (DNA topoisomerase I)
- ABTB2 (ankyrin repeat and BTB domain containing 2)
- ARHGAP26 (Rho GTPase activating protein 26)
- PCBP2 (poly(rC) binding protein 2)
- TSC22D2 (TSC22 domain family member 2)
- TBC1D8 (TBC1 domain family member 8)
- ADAM17 (ADAM metallopeptidase domain 17)
- HYCC2 (hyccin PI4KA lipid kinase complex subunit 2)
- MED13L (mediator complex subunit 13L)
- CCNL1 (cyclin L1)
- HIBADH (3-hydroxyisobutyrate dehydrogenase)
- NOS1AP (nitric oxide synthase 1 adaptor protein)
- SLC5A3 (solute carrier family 5 member 3)
- RTN4 (reticulon 4)
- GRB10 (growth factor receptor bound protein 10)
- ZNF292 (zinc finger protein 292)
- TRA2A (transformer 2 alpha homolog)
- ARID4B (AT-rich interaction domain 4B)
- ERO1A (endoplasmic reticulum oxidoreductase 1 alpha)
- MATR3 (matrin 3)
- MYO6 (myosin VI)
- POLR2A (RNA polymerase II subunit A)
- RICTOR (RPTOR independent companion of MTOR complex 2)
- ARRDC3 (arrestin domain containing 3)
- NAMPT (nicotinamide phosphoribosyltransferase)
- KDM3A (lysine demethylase 3A)
- USP3 (ubiquitin specific peptidase 3)
- NPTN (neuroplastin)
- MYH9 (myosin heavy chain 9)
- PRAG1 (PEAK1 related, kinase-activating pseudokinase 1)
- YWHAZ (tyrosine 3-monooxygenase/tryptophan 5-monooxygenase activation protein zeta)
- SLC20A1 (solute carrier family 20 member 1)
- B4GALT5 (beta-1,4-galactosyltransferase 5)
- FOXO3 (forkhead box O3)
- PLEKHA1 (pleckstrin homology domain containing A1)
- PPFIBP1 (PPFIB scaffold protein 1)
- JMJD1C (jumonji domain containing 1C)
- ITGB1 (integrin subunit beta 1)
- VEZT (vezatin, adherens junctions transmembrane protein)
- TMEM41B (transmembrane protein 41B)
- ATP11B (ATPase phospholipid transporting 11B (putative))
- HMGCS1 (3-hydroxy-3-methylglutaryl-CoA synthase 1)
- UACA (uveal autoantigen with coiled-coil domains and ankyrin repeats)
- CDC42SE2 (CDC42 small effector 2)
- CERT1 (ceramide transporter 1)
- KIF5B (kinesin family member 5B)
- SPATS2L (spermatogenesis associated serine rich 2 like)
- UBA6 (ubiquitin like modifier activating enzyme 6)
- PTPRJ (protein tyrosine phosphatase receptor type J)
- UGCG (UDP-glucose ceramide glucosyltransferase)
- XPO1 (exportin 1)
- WAC (WW domain containing adaptor with coiled-coil)
- TNFRSF10B (TNF receptor superfamily member 10b)
- ATP13A3 (ATPase 13A3)
- CAPN2 (calpain 2)
- PTK2 (protein tyrosine kinase 2)
- SERTAD2 (SERTA domain containing 2)
- YWHAG (tyrosine 3-monooxygenase/tryptophan 5-monooxygenase activation protein gamma)
- ARL6IP1 (ARL6 interacting reticulophagy regulator 1)
- TNIP1 (TNFAIP3 interacting protein 1)
- EEF1A1 (eukaryotic translation elongation factor 1 alpha 1)
- MYOF (myoferlin)
- KCMF1 (potassium channel modulatory factor 1)
- STRN3 (striatin 3)
- ANLN (anillin, actin binding protein)
- NPAS2 (neuronal PAS domain protein 2)
- PTEN (phosphatase and tensin homolog)
- HPCAL1 (hippocalcin like 1)
- NUP58 (nucleoporin 58)
- CUL3 (cullin 3)
- TM9SF3 (transmembrane 9 superfamily member 3)
- UBR5 (ubiquitin protein ligase E3 component n-recognin 5)
- SMG1 (SMG1 nonsense mediated mRNA decay associated PI3K related kinase)
- GNE (glucosamine (UDP-N-acetyl)-2-epimerase/N-acetylmannosamine kinase)
- OLA1 (Obg like ATPase 1)
- GPCPD1 (glycerophosphocholine phosphodiesterase 1)
- MKLN1 (muskelin 1)
- VCL (vinculin)
- CAPRIN2 (caprin family member 2)
- CPNE8 (copine 8)
- FGFR1 (fibroblast growth factor receptor 1)

Decreased expression (100):
LAMB3, TMSB10, ITGA2, DHRS9, SMURF1, SACK1A, ARPC1B, LAMA4, EGFR, F3, FLNB, RABGEF1, SLC35F3, ZSWIM6, NPSR1, RASAL2, GBE1, CD55, HMGA2, LAMC2, DIAPH2, IGFBP3, FERMT1, MAP4K4, THSD4,
HDAC9, KLK10, PITPNC1, PDE4D, LMO7, SP100, PPARD, TXNIP, FBXO11, INTS6, FUT8, GREB1L, MAML2, ANXA2, EZR, RPL37A, SVIL, LRRFIP1, RRBP1, RABGAP1L, ABTB3, RPS3, PMM2, TRRAP, LPP,
ASAP2, ACTN4, S100A11, SKAP2, CEACAM1, TGFA, INPP4B, EXT1, HERC4, ATP2B4, PDXDC1, GFPT1, CLMP, BMAL2, BLZF1, GOLGB1, ZMYND8, BNIP3L, CALM2, AK1, PTMA, TM4SF1, GULP1, PDLIM5, DENND2C,
ABL2, OGDH, RPL23, IMMP2L, ERRFI1, ZHX2, EIF4G3, S100A4, ARHGEF10, CDK13, ZCCHC7, DDX60L, RPL34, NABP1, PIP4K2A, ETS1, SMC3, TJP1, EGR1, RPLP1, BRIP1, TMEM263, CEACAM5, ZBTB20, NBEAL1
